Organism: Homo sapiens
Source: Harmonizome dataset Tahoe Therapeutics Tahoe 100M Perturbation Atlas
Set type: drug perturbation
Association: gene-drug perturbation associations by differential expression of gene following drug perturbation
Measurement: gene expression by RNA-seq

Increased expression (100):
- AKAP12 (A-kinase anchoring protein 12)
- ABCA1 (ATP binding cassette subfamily A member 1)
- SERPINE1 (serpin family E member 1)
- SPARC (secreted protein acidic and cysteine rich)
- KCNMA1 (potassium calcium-activated channel subfamily M alpha 1)
- DLG1 (discs large MAGUK scaffold protein 1)
- LOXL2 (lysyl oxidase like 2)
- HSP90B1 (heat shock protein 90 beta family member 1)
- FNDC3B (fibronectin type III domain containing 3B)
- ELL2 (elongation factor for RNA polymerase II 2)
- NDRG1 (N-myc downstream regulated 1)
- TRIO (trio Rho guanine nucleotide exchange factor)
- UBC (ubiquitin C)
- BNIP3L (BCL2 interacting protein 3 like)
- MYADM (myeloid associated differentiation marker)
- P4HA1 (prolyl 4-hydroxylase subunit alpha 1)
- IGFBP3 (insulin like growth factor binding protein 3)
- GBE1 (1,4-alpha-glucan branching enzyme 1)
- FLNB (filamin B)
- PLOD2 (procollagen-lysine,2-oxoglutarate 5-dioxygenase 2)
- PLAT (plasminogen activator, tissue type)
- B2M (beta-2-microglobulin)
- SPTBN1 (spectrin beta, non-erythrocytic 1)
- VEGFA (vascular endothelial growth factor A)
- OGA (O-GlcNAcase)
- CALR (calreticulin)
- OPTN (optineurin)
- ANKIB1 (ankyrin repeat and IBR domain containing 1)
- FBN1 (fibrillin 1)
- STC1 (stanniocalcin 1)
- NAV2 (neuron navigator 2)
- ERRFI1 (ERBB receptor feedback inhibitor 1)
- FNIP1 (folliculin interacting protein 1)
- UAP1 (UDP-N-acetylglucosamine pyrophosphorylase 1)
- DSCAM (DS cell adhesion molecule)
- SERPINE2 (serpin family E member 2)
- RTN4 (reticulon 4)
- SBF2 (SET binding factor 2)
- PABPC1 (poly(A) binding protein cytoplasmic 1)
- IQGAP1 (IQ motif containing GTPase activating protein 1)
- USP34 (ubiquitin specific peptidase 34)
- DPYSL2 (dihydropyrimidinase like 2)
- SUCO (SUN domain containing ossification factor)
- MMP12 (matrix metallopeptidase 12)
- SEPTIN9 (septin 9)
- ARFGEF3 (ARFGEF family member 3)
- FAM107B (family with sequence similarity 107 member B)
- HSP90AB1 (heat shock protein 90 alpha family class B member 1)
- HSPA9 (heat shock protein family A (Hsp70) member 9)
- COL8A1 (collagen type VIII alpha 1 chain)
- BACE2 (beta-secretase 2)
- APP (amyloid beta precursor protein)
- PRELID2 (PRELI domain containing 2)
- MDM2 (MDM2 proto-oncogene)
- EIF1 (eukaryotic translation initiation factor 1)
- GARS1 (glycyl-tRNA synthetase 1)
- P4HB (prolyl 4-hydroxylase subunit beta)
- MXI1 (MAX interactor 1, dimerization protein)
- SETD5 (SET domain containing 5)
- ADM (adrenomedullin)
- NR3C1 (nuclear receptor subfamily 3 group C member 1)
- THBS2 (thrombospondin 2)
- ARRDC3 (arrestin domain containing 3)
- SOD2 (superoxide dismutase 2)
- TNFRSF10B (TNF receptor superfamily member 10b)
- ZFP36L1 (ZFP36 like 1 zinc finger CCCH-type)
- KLF6 (KLF transcription factor 6)
- KLF7 (KLF transcription factor 7)
- SCD (stearoyl-CoA desaturase)
- KLHL24 (kelch like family member 24)
- ERO1A (endoplasmic reticulum oxidoreductase 1 alpha)
- ZNF292 (zinc finger protein 292)
- SH3BP5 (SH3 domain binding protein 5)
- MAP4 (microtubule associated protein 4)
- RABGEF1 (RAB guanine nucleotide exchange factor 1)
- DSPP (dentin sialophosphoprotein)
- ZBTB20 (zinc finger and BTB domain containing 20)
- HELZ (helicase with zinc finger)
- HUWE1 (HECT, UBA and WWE domain containing E3 ubiquitin protein ligase 1)
- ARHGEF10 (Rho guanine nucleotide exchange factor 10)
- UGCG (UDP-glucose ceramide glucosyltransferase)
- DST (dystonin)
- GOLGA4 (golgin A4)
- EGFR (epidermal growth factor receptor)
- ITGB1 (integrin subunit beta 1)
- ANXA2 (annexin A2)
- PTK2 (protein tyrosine kinase 2)
- SQSTM1 (sequestosome 1)
- LOX (lysyl oxidase)
- VPS13C (vacuolar protein sorting 13 homolog C)
- PDIA6 (protein disulfide isomerase family A member 6)
- RNF24 (ring finger protein 24)
- PCBP2 (poly(rC) binding protein 2)
- LIMCH1 (LIM and calponin homology domains 1)
- DDIT4 (DNA damage inducible transcript 4)
- YEATS2 (YEATS domain containing 2)
- RUNX1 (RUNX family transcription factor 1)
- KMT2E (lysine methyltransferase 2E (inactive))
- MYOF (myoferlin)
- CYLD (CYLD lysine 63 deubiquitinase)

Decreased expression (100):
TMSB10, PODXL, KCNQ5, S100A10, COL5A1, FN1, DIRAS3, RIGI, PRSS23, MX2, ZC3HAV1, LMNA, POTEF, SAMD9, CDH13, ABI3BP, RSAD2, CACNA2D3, AHNAK, ADAMTS6, PLXNA2, SUCNR1, ISG15, S100A4, MEIS2,
LOC112694756, IFITM3, HLA-B, HSP90AA1, MAP1B, SORBS2, LHFPL2, HLA-C, CD59, NAV1, IL7R, IFITM1, SMC4, ITGA3, IFI6, LRRC17, COL5A2, FRMD4A, TPM1, GLIS3, SP100, MED13L, FLNA, OASL, RPL35A,
SLC38A1, LDLRAD4, ACTG1, SAMD9L, TNS3, FBXL7, TRABD2B, MAP4K4, TUBB4B, HSPB1, VEGFC, CCND1, IFIT3, CDK6, MBNL1, KRT81, DDX5, HS3ST3A1, TUBB, RPL28, PMP22, IPO9, TAGLN2, NPR2, RACK1,
RPLP1, HNRNPD, EDF1, PSMA7, DGKG, HERC6, WWTR1, ECM1, PCDH7, RPS24, RPL19, VAV2, NALF1, GSE1, CDH2, IGFBP6, HNRNPA2B1, FMN2, ITPRIPL2, FLT1, IFI16, HMGB1, EFNA5, ZNF217, SCLT1

Gene list: γ-Oryzanol_A-172
γ-Oryzanol perturbation in A-172 cell line (Tahoe Therapeutics)
